Organism: Homo sapiens
Source: Enrichr library LINCS L1000 Chem Pert
Set type: genes differentially expressed after treatment with a drug or compound
Resource: https://clue.io/

Up-regulated or higher (139):
- AAK1 (AP2 associated kinase 1)
- ABCA5 (ATP binding cassette subfamily A member 5)
- ABCA6 (ATP binding cassette subfamily A member 6)
- ADARB1 (adenosine deaminase RNA specific B1)
- ADCYAP1 (adenylate cyclase activating polypeptide 1)
- ADH5 (alcohol dehydrogenase 5 (class III), chi polypeptide)
- AKAP8L (A-kinase anchoring protein 8 like)
- AKAP9 (A-kinase anchoring protein 9)
- ANK1 (ankyrin 1)
- ANKRD36BP2 (ankyrin repeat domain 36B pseudogene 2)
- AQP1 (aquaporin 1 (Colton blood group))
- ARHGEF16 (Rho guanine nucleotide exchange factor 16)
- ATF4 (activating transcription factor 4)
- AURKA (aurora kinase A)
- B9D2 (B9 domain containing 2)
- BRD3OS (BRD3 opposite strand)
- BSPRY (B-box and SPRY domain containing)
- C5 (complement C5)
- CCL25 (C-C motif chemokine ligand 25)
- CD44 (CD44 molecule (IN blood group))
- CDHR1 (cadherin related family member 1)
- CEP104 (centrosomal protein 104)
- CEP97 (centrosomal protein 97)
- CFH (complement factor H)
- CLCNKB (chloride voltage-gated channel Kb)
- CLEC16A (C-type lectin domain containing 16A)
- CNMD (chondromodulin)
- CRAT (carnitine O-acetyltransferase)
- DDX28 (DEAD-box helicase 28)
- DICER1 (dicer 1, ribonuclease III)
- DKFZP434A062 (uncharacterized LOC26102)
- DNTTIP2 (deoxynucleotidyltransferase terminal interacting protein 2)
- DTL (denticleless E3 ubiquitin protein ligase adapter)
- DTX2 (deltex E3 ubiquitin ligase 2)
- EI24 (EI24 autophagy associated transmembrane protein)
- EIF4B (eukaryotic translation initiation factor 4B)
- ELF5 (E74 like ETS transcription factor 5)
- EOLA1 (endothelium and lymphocyte associated ASCH domain 1)
- ERG (ETS transcription factor ERG)
- ETV2 (ETS variant transcription factor 2)
- FBXL12 (F-box and leucine rich repeat protein 12)
- FBXO9 (F-box protein 9)
- GABBR2 (gamma-aminobutyric acid type B receptor subunit 2)
- GAPDH (glyceraldehyde-3-phosphate dehydrogenase)
- GNAT1 (G protein subunit alpha transducin 1)
- GZMK (granzyme K)
- HERC6 (HECT and RLD domain containing E3 ubiquitin protein ligase family member 6)
- HSP90B1 (heat shock protein 90 beta family member 1)
- HSPG2 (heparan sulfate proteoglycan 2)
- HSPH1 (heat shock protein family H (Hsp110) member 1)
- HTR5A (5-hydroxytryptamine receptor 5A)
- IBTK (inhibitor of Bruton tyrosine kinase)
- ID4 (inhibitor of DNA binding 4)
- IER3IP1 (immediate early response 3 interacting protein 1)
- IFI44L (interferon induced protein 44 like)
- IFNA2 (interferon alpha 2)
- IFNW1 (interferon omega 1)
- IGFALS (insulin like growth factor binding protein acid labile subunit)
- IGFBP1 (insulin like growth factor binding protein 1)
- IGHM (immunoglobulin heavy constant mu)
- IGLL1 (immunoglobulin lambda like polypeptide 1)
- IL13RA1 (interleukin 13 receptor subunit alpha 1)
- IL27RA (interleukin 27 receptor subunit alpha)
- ITGA2B (integrin subunit alpha 2b)
- ITGA5 (integrin subunit alpha 5)
- ITGB3 (integrin subunit beta 3)
- JMJD7 (jumonji domain containing 7)
- KATNA1 (katanin catalytic subunit A1)
- KCNMA1 (potassium calcium-activated channel subfamily M alpha 1)
- KDM4A (lysine demethylase 4A)
- KDM6A (lysine demethylase 6A)
- KIR2DS3 (killer cell immunoglobulin like receptor, two Ig domains and short cytoplasmic tail 3)
- KRT6A (keratin 6A)
- L1CAM (L1 cell adhesion molecule)
- LAMB4 (laminin subunit beta 4)
- LHX3 (LIM homeobox 3)
- LHX5 (LIM homeobox 5)
- LMO4 (LIM domain only 4)
- LOC145678
- LOX (lysyl oxidase)
- LOXL2 (lysyl oxidase like 2)
- LRRC14 (leucine rich repeat containing 14)
- LSM14A (LSM14A mRNA processing body assembly factor)
- MAP2K2 (mitogen-activated protein kinase kinase 2)
- MARS1 (methionyl-tRNA synthetase 1)
- MBNL1 (muscleblind like splicing regulator 1)
- MEAK7 (MTOR associated protein MEAK7)
- MEIS3P1 (Meis homeobox 3 pseudogene 1)
- MLNR (motilin receptor)
- MNAT1 (MNAT1 component of CDK activating kinase)
- MSX1 (msh homeobox 1)
- MT1G (metallothionein 1G)
- MTMR7 (myotubularin related protein 7)
- NBR1 (NBR1 autophagy cargo receptor)
- NCR3 (natural cytotoxicity triggering receptor 3)
- NOX4 (NADPH oxidase 4)
- NPRL3 (NPR3 like, GATOR1 complex subunit)
- NPY (neuropeptide Y)
- NQO2 (N-ribosyldihydronicotinamide:quinone dehydrogenase 2)
- NR0B1 (nuclear receptor subfamily 0 group B member 1)
- NR0B2 (nuclear receptor subfamily 0 group B member 2)
- NREP (neuronal regeneration related protein)
- ODR4 (odr-4 GPCR localization factor homolog)
- P4HA2 (prolyl 4-hydroxylase subunit alpha 2)
- PDE6G (phosphodiesterase 6G)
- PHACTR1 (phosphatase and actin regulator 1)
- PHGDH (phosphoglycerate dehydrogenase)
- PNMA2 (PNMA family member 2)
- POLD4 (DNA polymerase delta 4, accessory subunit)
- PPAN (peter pan homolog)
- PPFIBP2 (PPFIB scaffold protein 2)
- PPIA (peptidylprolyl isomerase A)
- PPP2R5D (protein phosphatase 2 regulatory subunit B'delta)
- PRKCI (protein kinase C iota)
- PRPF4 (pre-mRNA splicing tri-snRNP complex factor PRPF4)
- PRPSAP2 (phosphoribosyl pyrophosphate synthetase associated protein 2)
- PTK2B (protein tyrosine kinase 2 beta)
- PTPN22 (protein tyrosine phosphatase non-receptor type 22)
- RENBP (renin binding protein)
- RNASEH2A (ribonuclease H2 subunit A)
- RREB1 (ras responsive element binding protein 1)
- SLC25A4 (solute carrier family 25 member 4)
- SLC29A1 (solute carrier family 29 member 1 (Augustine blood group))
- SLC30A10 (solute carrier family 30 member 10)
- SLC66A2 (solute carrier family 66 member 2)
- SOS2 (SOS Ras/Rho guanine nucleotide exchange factor 2)
- STX1A (syntaxin 1A)
- TAOK2 (TAO kinase 2)
- TBC1D1 (TBC1 domain family member 1)
- TCF12 (transcription factor 12)
- TCP10L3 (t-complex 10 like 3 (pseudogene))
- TM4SF1 (transmembrane 4 L six family member 1)
- UBE2C (ubiquitin conjugating enzyme E2 C)
- UBQLN2 (ubiquilin 2)
- VWA7 (von Willebrand factor A domain containing 7)
- WASHC3 (WASH complex subunit 3)
- WASHC4 (WASH complex subunit 4)
- ZNF329 (zinc finger protein 329)
- ZNF586 (zinc finger protein 586)

Down-regulated or lower (91):
- ACAT1 (acetyl-CoA acetyltransferase 1)
- ACHE (acetylcholinesterase (Yt blood group))
- ADAMTS7 (ADAM metallopeptidase with thrombospondin type 1 motif 7)
- ADGRB1 (adhesion G protein-coupled receptor B1)
- ADGRB3 (adhesion G protein-coupled receptor B3)
- ADM (adrenomedullin)
- AKAP10 (A-kinase anchoring protein 10)
- AKR1C1 (aldo-keto reductase family 1 member C1)
- ALDH6A1 (aldehyde dehydrogenase 6 family member A1)
- AMACR (alpha-methylacyl-CoA racemase)
- ARHGAP28 (Rho GTPase activating protein 28)
- ARHGEF15 (Rho guanine nucleotide exchange factor 15)
- ARPC2 (actin related protein 2/3 complex subunit 2)
- ASF1B (anti-silencing function 1B histone chaperone)
- ATAT1 (alpha tubulin acetyltransferase 1)
- ATRX (ATRX chromatin remodeler)
- ATXN7L1 (ataxin 7 like 1)
- AZGP1P1 (AZGP1 pseudogene 1)
- BAD (BCL2 associated agonist of cell death)
- BHLHE40 (basic helix-loop-helix family member e40)
- CADM1 (cell adhesion molecule 1)
- CALML4 (calmodulin like 4)
- CARD10 (caspase recruitment domain family member 10)
- CD59 (CD59 molecule (CD59 blood group))
- CD8B (CD8 subunit beta)
- CDC34 (cell division cycle 34, ubiquitin conjugating enzyme)
- CDKN2A (cyclin dependent kinase inhibitor 2A)
- CELF2 (CUGBP Elav-like family member 2)
- CENPS (centromere protein S)
- CFLAR (CASP8 and FADD like apoptosis regulator)
- CHIC2 (cysteine rich hydrophobic domain 2)
- CNTN2 (contactin 2)
- COPB2 (coat protein complex I subunit beta 2)
- CRYZ (crystallin zeta)
- CUL4B (cullin 4B)
- CYFIP2 (cytoplasmic FMR1 interacting protein 2)
- DAXX (death domain associated protein)
- DCAF6 (DDB1 and CUL4 associated factor 6)
- DDR2 (discoidin domain receptor tyrosine kinase 2)
- DDX3X (DEAD-box helicase 3 X-linked)
- DEGS1 (delta 4-desaturase, sphingolipid 1)
- DENR (density regulated re-initiation and release factor)
- DNAJC4 (DnaJ heat shock protein family (Hsp40) member C4)
- DNM1 (dynamin 1)
- DPYD (dihydropyrimidine dehydrogenase)
- DUSP7 (dual specificity phosphatase 7)
- EBP (EBP cholestenol delta-isomerase)
- EVX1 (even-skipped homeobox 1)
- FAM184A (family with sequence similarity 184 member A)
- FKBP4 (FKBP prolyl isomerase 4)
- GATA1 (GATA binding protein 1)
- GATA2 (GATA binding protein 2)
- GATA3 (GATA binding protein 3)
- GNG11 (G protein subunit gamma 11)
- GNL3L (G protein nucleolar 3 like)
- GRB10 (growth factor receptor bound protein 10)
- GRIN1 (glutamate ionotropic receptor NMDA type subunit 1)
- HCN2 (hyperpolarization activated cyclic nucleotide gated potassium and sodium channel 2)
- HDGFL3 (HDGF like 3)
- HNRNPH2 (heterogeneous nuclear ribonucleoprotein H2)
- HNRNPH3 (heterogeneous nuclear ribonucleoprotein H3)
- HNRNPL (heterogeneous nuclear ribonucleoprotein L)
- IARS2 (isoleucyl-tRNA synthetase 2, mitochondrial)
- IRF1 (interferon regulatory factor 1)
- JMJD6 (jumonji domain containing 6, arginine demethylase and lysine hydroxylase)
- KIT (KIT proto-oncogene, receptor tyrosine kinase)
- MACF1 (microtubule actin crosslinking factor 1)
- MRPL19 (mitochondrial ribosomal protein L19)
- NALF2 (NALCN channel auxiliary factor 2)
- NFKB2 (nuclear factor kappa B subunit 2)
- PPP2R5D (protein phosphatase 2 regulatory subunit B'delta)
- RABEPK (Rab9 effector protein with kelch motifs)
- SATB1 (SATB homeobox 1)
- SESN1 (sestrin 1)
- SLC25A46 (solute carrier family 25 member 46)
- SMNDC1 (survival motor neuron domain containing 1)
- SPATA6 (spermatogenesis associated 6)
- STAT5B (signal transducer and activator of transcription 5B)
- TGFBR2 (transforming growth factor beta receptor 2)
- TJP1 (tight junction protein 1)
- TLE6 (TLE family member 6, subcortical maternal complex member)
- TNFRSF4 (TNF receptor superfamily member 4)
- TP53 (tumor protein p53)
- TRPM3 (transient receptor potential cation channel subfamily M member 3)
- TXNL4B (thioredoxin like 4B)
- USP14 (ubiquitin specific peptidase 14)
- VAV3 (vav guanine nucleotide exchange factor 3)
- YKT6 (YKT6 vesicular SNARE protein)
- ZNF148 (zinc finger protein 148)
- ZNF821 (zinc finger protein 821)
- ZNF862 (zinc finger protein 862)

Set: CPC006 LOVO 6H-piplartine-10.0
